# Imiquimod (hydrochloride)_J82

Organism: Homo sapiens
Source: Harmonizome dataset Tahoe Therapeutics Tahoe 100M Perturbation Atlas
Set type: drug perturbation
Association: gene-drug perturbation associations by differential expression of gene following drug perturbation
Measurement: gene expression by RNA-seq

Imiquimod (hydrochloride) perturbation in J82 cell line (Tahoe Therapeutics)

Increased expression (100):
MYH9, PLOD2, TRIO, HSPA5, SOD2, FLNA, ATP13A3, PALM2AKAP2, ZNF841, NAV2, SERPINE1, CALR, AHNAK, UBC, COL5A1, FLNB, SLC12A8, ADARB1, ABCA1, ELL2, NUP58, HSP90B1, SPTBN1, MCL1, ARFGEF2,
UBA6, HUWE1, DYNC1H1, TPM3, SMAD3, PICALM, ERO1A, NUP153, ARF4, PPP1R15A, SEC61A1, ETS1, LOX, PHLDB2, IGFBP3, PLEC, CXCL8, HNRNPU, UBAP2L, EEF2, NFKBIZ, CORO1C, FXR1, CALU, ADM,
LAMC1, NCOR2, SLC2A3, DNAJC3, FOXO3, HIVEP2, SEPTIN9, SEC31A, USP9X, FAM219A, HLA-C, ELOVL5, JUN, SUCO, GPR107, SRP54, RAB18, PJA2, GOLGA2, KLF7, NDRG1, ABTB2, CANX, RAB6A, MARCHF6,
HLA-E, ECT2, UBR5, KMT2C, RBM39, MICAL2, ARRDC3, MSN, CLIC4, TMF1, TNIP1, SRRM2, KDM6A, SMG1, PPFIA1, VMP1, TLN1, PLK2, HEG1, ITGB1, PFKP, TMEM41B, STC2, NUMA1, ESYT2

Decreased expression (100):
- MT2A (metallothionein 2A)
- HLA-B (major histocompatibility complex, class I, B)
- FTL (ferritin light chain)
- NALF1 (NALCN channel auxiliary factor 1)
- RPS6 (ribosomal protein S6)
- TMSB10 (thymosin beta 10)
- RPL35A (ribosomal protein L35a)
- GAPDH (glyceraldehyde-3-phosphate dehydrogenase)
- VIM (vimentin)
- HSP90AA1 (heat shock protein 90 alpha family class A member 1)
- MARCKS (myristoylated alanine rich protein kinase C substrate)
- ABI3BP (ABI family member 3 binding protein)
- PTMA (prothymosin alpha)
- RPL12 (ribosomal protein L12)
- FN1 (fibronectin 1)
- TPT1 (tumor protein, translationally-controlled 1)
- RPS19 (ribosomal protein S19)
- PFN1 (profilin 1)
- RPL26 (ribosomal protein L26)
- DLG1 (discs large MAGUK scaffold protein 1)
- RPLP1 (ribosomal protein lateral stalk subunit P1)
- RPLP2 (ribosomal protein lateral stalk subunit P2)
- HMGB1 (high mobility group box 1)
- ACTG1 (actin gamma 1)
- ASPH (aspartate beta-hydroxylase)
- RPL37A (ribosomal protein L37a)
- RPL35 (ribosomal protein L35)
- RPL23 (ribosomal protein L23)
- RPS3 (ribosomal protein S3)
- IFITM3 (interferon induced transmembrane protein 3)
- S100A6 (S100 calcium binding protein A6)
- SEMA5A (semaphorin 5A)
- RPS12 (ribosomal protein S12)
- ZNF804A (zinc finger protein 804A)
- RPS8 (ribosomal protein S8)
- DIAPH3 (diaphanous related formin 3)
- EIF1 (eukaryotic translation initiation factor 1)
- IFI6 (interferon alpha inducible protein 6)
- CALM1 (calmodulin 1)
- UQCRB (ubiquinol-cytochrome c reductase binding protein)
- KTN1 (kinectin 1)
- IFITM1 (interferon induced transmembrane protein 1)
- ANXA2 (annexin A2)
- RPL34 (ribosomal protein L34)
- IMMP2L (inner mitochondrial membrane peptidase subunit 2)
- RPL31 (ribosomal protein L31)
- RPL19 (ribosomal protein L19)
- RPS17 (ribosomal protein S17)
- RPL37 (ribosomal protein L37)
- RPS13 (ribosomal protein S13)
- GNAS (GNAS complex locus)
- PHACTR1 (phosphatase and actin regulator 1)
- LPP (LIM domain containing preferred translocation partner in lipoma)
- B2M (beta-2-microglobulin)
- POMP (proteasome maturation protein)
- TFPI (tissue factor pathway inhibitor)
- S100A11 (S100 calcium binding protein A11)
- ZBTB20 (zinc finger and BTB domain containing 20)
- EIF5B (eukaryotic translation initiation factor 5B)
- RPL9 (ribosomal protein L9)
- PTPRK (protein tyrosine phosphatase receptor type K)
- MAML2 (mastermind like transcriptional coactivator 2)
- NSRP1 (nuclear speckle splicing regulatory protein 1)
- IFI27 (interferon alpha inducible protein 27)
- PSMA7 (proteasome 20S subunit alpha 7)
- TCF12 (transcription factor 12)
- SLC38A2 (solute carrier family 38 member 2)
- RPL17-C18orf32 (RPL17-C18orf32 readthrough)
- PLSCR1 (phospholipid scramblase 1)
- SMYD3 (SET and MYND domain containing 3)
- RPL5 (ribosomal protein L5)
- ATP5F1E (ATP synthase F1 subunit epsilon)
- RPS14 (ribosomal protein S14)
- PLCB4 (phospholipase C beta 4)
- ATRX (ATRX chromatin remodeler)
- CCBE1 (collagen and calcium binding EGF domains 1)
- ADAMTS6 (ADAM metallopeptidase with thrombospondin type 1 motif 6)
- STAT1 (signal transducer and activator of transcription 1)
- POTEF (POTE ankyrin domain family member F)
- ZNF432 (zinc finger protein 432)
- RIGI (RNA sensor RIG-I)
- CDC42BPA (CDC42 binding protein kinase alpha)
- DPYD (dihydropyrimidine dehydrogenase)
- COX4I1 (cytochrome c oxidase subunit 4I1)
- RPL36 (ribosomal protein L36)
- SEC61G (SEC61 translocon subunit gamma)
- C6orf62 (chromosome 6 open reading frame 62)
- DYNLRB1 (dynein light chain roadblock-type 1)
- PIBF1 (progesterone immunomodulatory binding factor 1)
- HMGA1 (high mobility group AT-hook 1)
- SERBP1 (SERPINE1 mRNA binding protein 1)
- RPL30 (ribosomal protein L30)
- S100A9 (S100 calcium binding protein A9)
- RPS10 (ribosomal protein S10)
- CASK (calcium/calmodulin dependent serine protein kinase)
- RAD51B (RAD51 paralog B)
- OSMR (oncostatin M receptor)
- RPL11 (ribosomal protein L11)
- GLIS3 (GLIS family zinc finger 3)
- RPL28 (ribosomal protein L28)
